THOC1
Homo sapiens, Harmonizome dataset CM4AI KOLF21J CRISPRi Gene Perturbation Atlas

THO complex 1. HPR1 is part of the TREX (transcription/export) complex, which includes TEX1 (MIM 606929), THO2 (MIM 300395), ALY (MIM 604171), and UAP56 (MIM 142560).[supplied by OMIM, Nov 2010] (NCBI Entrez Gene Database, 9984)

Set type: gene perturbation
Association: gene-gene perturbation associations by differential expression of gene A following perturbation of gene B
Measurement: gene expression by RNA-seq

Increased expression (477):
RAPGEF5, ALG3, KATNB1, RASGRP2, SAYSD1, WDR25, TNNT2, DPM3, RHOD, TMEM47, ZNF519, ABCF2, CCNL1, SLC16A2, MAST3, GUF1, BCL7B, PIP5K1C, SLC9A8, POLR3E, EIF2B4, UNC79, NDRG4, APOO, MLH3,
CTNS, NR3C1, RNF111, AHDC1, ZNF280C, ADAMTS6, TCTN1, FUT4, E2F7, HSPA13, MTMR4, TNFRSF10D, FUOM, SYNGR3, ADCY3, ZNF780B, NOVA1, PGAP6, SLC35F3, CHPT1, WDR13, ESPN, REXO5, FAM174A, BLTP2,
HTATIP2, VANGL2, MAP4K3, NPR1, ZNF613, ARRDC1, TRAF3IP2, BNIP1, SLC26A3, UCKL1, ACTG2, PPARG, SHISA2, SLC46A1, ENPEP, KITLG, SYDE1, LRRTM3, NETO2, L3HYPDH, ZZEF1, ZRSR2, PLEKHG2, RIT2, ZNF354B,
TRDN, GCC1, NUDT16L1, KCNIP1, ABCC2, GTF2IRD2B, SFMBT1, FRRS1, ZNF507, FGD5, NPAP1, FGF22, PNRC1, FTCD, SOX3, COL4A3, VAMP4, NUP210L, SLC26A11, ZNF793, CCDC149, COLGALT2, TMF1, ANKRD18A, SBNO2,
ZBTB43, ZNF107, HAUS4, VRK3, PRTG, PMFBP1, GRIA1, HLA-DPB1, ZNF235, HYKK, SCAF1, HENMT1, ERVK3-1, STRIP2, YOD1, SENP8, TACC1, IRAK1, HMGCL, ZBED8L, NCMAP, DMGDH, TRIM35, INA, KHNYN,
ABHD16A, RUNDC3B, PLSCR4, FTO, C11orf52, SLC35G2, PDYN, CTHRC1, THAP6, MOCS1, ZNF682, SHQ1, DUSP3, TMEM106A, PHF10, ZNF529, MAN1C1, NFASC, BEND3, EFNB3, OTOG, ANKRD36B, NOMO1, DNAJC30, ZNF358,
ANKRD13A, CDKL4, TUBA4A, TSPAN7, ZNF445, ZNF449, TMEM265, MIOS, MASP1, USP40, PDE4A, CES4A, BLTP3B, CFAP77, DELE1, ODAD4, UPK3BL1, H2AC4, SHISAL2B, H2AC20, PEX39, NOTCH2NLC, SPMIP5, CSTPP1, LTO1,
NFIX, SLC35D4, WASHC5, GOLGA6L7, MINDY3, MINDY1, GRAMD2B, MARCHF1, INAVA, ATPSCKMT, OBI1, KRABD4, TMEM114, LRGUK, DMPK, APC2, RUNDC1, TRIM69, FGFRL1, INO80B, SPDYE18, ZSWIM3, PRADC1, CLIP1, SH3PXD2A,
IL1RAPL1, ZNF432, KDM3A, ZNF583, TSSK6, ZNF329, GPR3, AKAP8, GUCA1A, ERBB2, ERBB4, VPS4B, GPR161, POMZP3, GGACT, RNF26, ERVH48-1, CCDC127, MYT1, CLSTN3, TACR3, PHLDB3, GCFC2, DENND3, HSDL2,
SOCS4, ADGRB2, ZNF256, TEK, ZNF578, PI4K2B, POGLUT1, ZNF777, LCTL, EID3, SF3A2, FKRP, PRRT2, COG3, GDF3, FBXO41, GTF3C5, TMEM203, TAC1, IL20RB, TMEM64, TMEM61, ZNF629, LHFPL1, NRARP,
ZNF785, KIF9, SPATA7, CDH11, NFKB1, MTUS2, IFRD1, SCARF1, GFER, FAM219B, SEC14L2, SEC14L6, MROH7, THNSL1, MUC12, ESYT1, CXCR2, CITED2, TMEM102, PDCL3, MOGS, CCDC50, APBA3, EVC2, SKAP2,
JMJD4, NFS1, C21orf58, LRRC4B, IL4R, EVA1A, DLL3, KCNS3, KLHL2, UBQLN4, EFCAB5, PLCG2, RABGGTA, TCEANC, ZSCAN9, ARHGAP29, PLA2G4D, NSRP1, CCDC71, MAP10, VGF, USE1, SPIN2B, GAS2L1, TBKBP1,
ACTN2, TSPAN14, PDXP, KLHL13, PLA2G3, SYT2, ITGA1, SLC36A1, CFP, B3GAT2, FBXL19, CHMP3, LRRC28, GOLGA8R, C10orf88, FHOD1, TRIML2, HPCA, GPC1, SLC35E2B, LZIC, LSMEM2, RWDD2B, MXRA7, IGSF5,
SLC37A1, ARHGEF37, GRINA, RSF1, SPRED3, MARS2, RPRML, LOXHD1, TRIM4, SIPA1, DCK, CDH24, HMBS, NCOA6, NID1, LIAS, ATP10A, CTSA, FBXL20, DNAH6, TSC2, PRPF18, CEP41, ST8SIA6, RNASE7,
ZNF566, DGKG, ENC1, CENPO, DDAH1, RBP7, EYA2, DNAH9, CKAP2L, IL17D, PRC1, NUDT22, LOXL2, SLC25A27, IQSEC3, AMPD3, APCDD1, MACC1, SLC10A7, RPGR, CAP2, CHDH, PRDM14, ZFYVE27, ZFYVE26,
B3GNT7, ZNF155, FST, COQ7, ZFAND4, MYO1C, BSPRY, DCHS1, RXRA, PRR22, WDR86, INTS5, ASNS, BRPF1, ATP1A3, TUBG1, NAPB, ZNF319, UBR7, C5orf15, ANKRD13B, PDGFRL, GPAM, LPAR4, DAZAP2,
RHBDF1, MGAT3, STARD5, EPDR1, MT1F, SLC24A1, PLXND1, EIF4E3, ZKSCAN4, IFT38, SACK1F, FLCN, OMD, NCAM1, TMEM154, UGT3A2, FOXO4, HSPH1, USP7, VPS13C, DAZAP1, SEMA6A, MRPL18, CENPF, AFF2,
SH3GLB2, TMEM87B, CHODL, PCMT1, PDK1, CHD1, RIMS2, NOL9, FAM171A1, CNN3, RNF216, IGF2BP2, ABHD3, PHLPP1, ZNF738, MCCC2, HSD17B12, CEP20, AKIRIN2, TMEM182, ZCCHC4, RALGPS1, ACOT13, FBXL4, TRAF5,
PALLD, HOMER3, KPNA5, SORCS1, CLASRP, CDCP1, GLIS2, TTC8, RBM12, BOP1, YARS2, RAB43, IDH3G, SV2A, MDGA2, QTRT1, YEATS4, JPH1, RHOH, SLC9C1, ATP2C1, FAHD1, ZNF385D, ICMT, ACVR1B,
FUT1, BMPR1A

Decreased expression (168):
GMNN, MYO9A, H2AX, AMD1, EPCAM, MRPS18C, RNF7, NOL11, DYNC1H1, AGPAT1, PDE6D, CLINT1, NPIPB13, SMAD3, MBD2, CDON, ZBED1, PTN, ATAD2B, GRHPR, MRPL3, NUP54, NEO1, ARHGDIA, SLC71A2,
HMGCR, CDK8, SLC25A13, TSG101, ZNF69, CRMP1, CACNA2D1, LIMD2, NICOL1, YBEY, BLOC1S6, EEIG2, MRPS27, IGSF8, MRPL12, RMDN1, ENO1, TMEM126B, SH3BGRL3, NEDD8, MTR, NDUFA3, SCLT1, KIF23, CFDP1,
DARS1, RPS29, BRIX1, ATP1A1, GALNT17, CSNK1D, ATP6V1E1, SUDS3, SECISBP2, PRDM2, GNG10, PLEKHJ1, NUP205, MKI67, C14orf119, ZFR, ATP5MC2, RPS27, IFITM2, ATP5F1A, PEBP1, MCM7, DLGAP4, ATP6V1A, GOSR2,
UBN1, ST7L, SLC35A3, SYNJ2BP, CCDC12, FREM2, SKP2, MICU3, ETS1, POLE3, TYK2, CRYBG3, DCLRE1C, SPPL2A, AK2, LYRM4, SMAD5, UFD1, BBS4, ITPK1, AKT1, LAMA2, MYO3A, FAM199X, MAPK9,
POLR1C, SVBP, ICE1, RBPMS2, KDM4A, PRPF38A, ZNF24, SRP19, TOP1MT, SNRPF, NFKBIA, STK38L, CEP250, GLRX2, ZNF707, LIG3, PRKCQ, TMEM51, ACVR2A, ZSWIM5, EIF2AK3, CD109, PAM16, RHOC, PPT2,
TEFM, WWP2, MRPS17, FLOT2, AIRIM, UROS, GABRG2, BCAS4, NSMAF, ELOF1, KLF6, PXYLP1, FGF12, LACTB, TUT1, PIAS3, PMEL, CSNK1G2, PPIL1, DPF2, CNOT11, SAP130, PHC2, RPL10A, TXNDC12,
CAPZA2, MFAP1, NDUFB3, PCGF3, DNAAF10, CTSC, CAP1, DRAP1, POLDIP2, ZRANB1, MRPS28, AGO3, MAPK10, FKBP8, CELF2, SNW1, DBF4, EIF3J
